Organism: Homo sapiens
Source: Harmonizome dataset Tahoe Therapeutics Tahoe 100M Perturbation Atlas
Set type: drug perturbation
Association: gene-drug perturbation associations by differential expression of gene following drug perturbation
Measurement: gene expression by RNA-seq

Increased expression (100):
- PTMA (prothymosin alpha)
- RPS3 (ribosomal protein S3)
- RPL35A (ribosomal protein L35a)
- RPL37A (ribosomal protein L37a)
- NPM1 (nucleophosmin 1)
- VIM (vimentin)
- RPS12 (ribosomal protein S12)
- PABPC1 (poly(A) binding protein cytoplasmic 1)
- RPS8 (ribosomal protein S8)
- RPLP1 (ribosomal protein lateral stalk subunit P1)
- POTEF (POTE ankyrin domain family member F)
- YBX1 (Y-box binding protein 1)
- RPL26 (ribosomal protein L26)
- RPS27 (ribosomal protein S27)
- BNIP3 (BCL2 interacting protein 3)
- MT2A (metallothionein 2A)
- RPL3 (ribosomal protein L3)
- RPL37 (ribosomal protein L37)
- HSPD1 (heat shock protein family D (Hsp60) member 1)
- HSP90AB1 (heat shock protein 90 alpha family class B member 1)
- TXNRD1 (thioredoxin reductase 1)
- RPL31 (ribosomal protein L31)
- FTL (ferritin light chain)
- EIF1 (eukaryotic translation initiation factor 1)
- CENPF (centromere protein F)
- RPS19 (ribosomal protein S19)
- MKI67 (marker of proliferation Ki-67)
- GPX4 (glutathione peroxidase 4)
- SET (SET nuclear proto-oncogene)
- MYL12B (myosin light chain 12B)
- ACTG1 (actin gamma 1)
- RPLP2 (ribosomal protein lateral stalk subunit P2)
- RPS17 (ribosomal protein S17)
- RPS14 (ribosomal protein S14)
- MYL6 (myosin light chain 6)
- TPM3 (tropomyosin 3)
- RPL11 (ribosomal protein L11)
- RPS6 (ribosomal protein S6)
- LUC7L3 (LUC7 like 3 pre-mRNA splicing factor)
- PSMA7 (proteasome 20S subunit alpha 7)
- RPL36 (ribosomal protein L36)
- RPL4 (ribosomal protein L4)
- PPIG (peptidylprolyl isomerase G)
- SYNE2 (spectrin repeat containing nuclear envelope protein 2)
- KTN1 (kinectin 1)
- RAB6A (RAB6A, member RAS oncogene family)
- RPL12 (ribosomal protein L12)
- RPS10 (ribosomal protein S10)
- RPS20 (ribosomal protein S20)
- RPS7 (ribosomal protein S7)
- HDGF (heparin binding growth factor)
- HSP90AA1 (heat shock protein 90 alpha family class A member 1)
- RPS29 (ribosomal protein S29)
- DNAJC5 (DnaJ heat shock protein family (Hsp40) member C5)
- TOP2A (DNA topoisomerase II alpha)
- GATAD2B (GATA zinc finger domain containing 2B)
- RTN4 (reticulon 4)
- RPL9 (ribosomal protein L9)
- IQGAP3 (IQ motif containing GTPase activating protein 3)
- RPS2 (ribosomal protein S2)
- TPR (translocated promoter region, nuclear basket protein)
- ADAM17 (ADAM metallopeptidase domain 17)
- PNN (pinin, desmosome associated protein)
- RPL7 (ribosomal protein L7)
- MSN (moesin)
- KPNB1 (karyopherin subunit beta 1)
- HNRNPH1 (heterogeneous nuclear ribonucleoprotein H1)
- PAWR (pro-apoptotic WT1 regulator)
- RPL19 (ribosomal protein L19)
- UQCRB (ubiquinol-cytochrome c reductase binding protein)
- HNRNPA1 (heterogeneous nuclear ribonucleoprotein A1)
- EIF4A1 (eukaryotic translation initiation factor 4A1)
- HLTF (helicase like transcription factor)
- GSTP1 (glutathione S-transferase pi 1)
- RACK1 (receptor for activated C kinase 1)
- EIF5AL1 (eukaryotic translation initiation factor 5A like 1)
- NAP1L1 (nucleosome assembly protein 1 like 1)
- RUSC2 (RUN and SH3 domain containing 2)
- RPS21 (ribosomal protein S21)
- RPL34 (ribosomal protein L34)
- ANLN (anillin, actin binding protein)
- YWHAZ (tyrosine 3-monooxygenase/tryptophan 5-monooxygenase activation protein zeta)
- SYNCRIP (synaptotagmin binding cytoplasmic RNA interacting protein)
- RPL27 (ribosomal protein L27)
- CRIM1 (cysteine rich transmembrane BMP regulator 1)
- ADAM9 (ADAM metallopeptidase domain 9)
- SEC61G (SEC61 translocon subunit gamma)
- PTMS (parathymosin)
- PFDN2 (prefoldin subunit 2)
- PCBP2 (poly(rC) binding protein 2)
- OGA (O-GlcNAcase)
- PPME1 (protein phosphatase methylesterase 1)
- PA2G4 (proliferation-associated 2G4)
- SREK1 (splicing regulatory glutamic acid and lysine rich protein 1)
- RPL5 (ribosomal protein L5)
- RPL13A (ribosomal protein L13a)
- CIP2A (cellular inhibitor of PP2A)
- RPLP0 (ribosomal protein lateral stalk subunit P0)
- ATP5F1E (ATP synthase F1 subunit epsilon)
- FBL (fibrillarin rRNA 2'-O-methyltransferase)

Decreased expression (100):
- AKAP12 (A-kinase anchoring protein 12)
- GAPDH (glyceraldehyde-3-phosphate dehydrogenase)
- ITPR2 (inositol 1,4,5-trisphosphate receptor type 2)
- YBX3 (Y-box binding protein 3)
- IMMP2L (inner mitochondrial membrane peptidase subunit 2)
- THSD4 (thrombospondin type 1 domain containing 4)
- OSMR (oncostatin M receptor)
- PDE4D (phosphodiesterase 4D)
- UBC (ubiquitin C)
- TANC2 (tetratricopeptide repeat, ankyrin repeat and coiled-coil containing 2)
- PDE10A (phosphodiesterase 10A)
- MTHFD1L (methylenetetrahydrofolate dehydrogenase (NADP+ dependent) 1 like)
- HNRNPA2B1 (heterogeneous nuclear ribonucleoprotein A2/B1)
- DOCK5 (dedicator of cytokinesis 5)
- EML4 (EMAP like 4)
- IGF1R (insulin like growth factor 1 receptor)
- AFF3 (ALF transcription elongation factor 3)
- VCL (vinculin)
- EGR1 (early growth response 1)
- GRAMD1B (GRAM domain containing 1B)
- TAS2R14 (taste 2 receptor member 14)
- ITGB1 (integrin subunit beta 1)
- ERO1A (endoplasmic reticulum oxidoreductase 1 alpha)
- FMNL2 (formin like 2)
- EIF4G3 (eukaryotic translation initiation factor 4 gamma 3)
- HMGA2 (high mobility group AT-hook 2)
- TM4SF1 (transmembrane 4 L six family member 1)
- AGAP1 (ArfGAP with GTPase domain, ankyrin repeat and PH domain 1)
- MDGA2 (MAM domain containing glycosylphosphatidylinositol anchor 2)
- NF1 (neurofibromin 1)
- RIMS2 (regulating synaptic membrane exocytosis 2)
- SHANK2 (SH3 and multiple ankyrin repeat domains 2)
- ZCCHC7 (zinc finger CCHC-type containing 7)
- PDLIM5 (PDZ and LIM domain 5)
- AEBP2 (AE binding protein 2)
- MCL1 (MCL1 apoptosis regulator, BCL2 family member)
- NCOA7 (nuclear receptor coactivator 7)
- PRH1 (proline rich protein HaeIII subfamily 1)
- GNB1 (G protein subunit beta 1)
- FNDC3B (fibronectin type III domain containing 3B)
- LRPPRC (leucine rich pentatricopeptide repeat containing)
- ZSWIM6 (zinc finger SWIM-type containing 6)
- ATXN1 (ataxin 1)
- HSPA5 (heat shock protein family A (Hsp70) member 5)
- SCD (stearoyl-CoA desaturase)
- PPP6R3 (protein phosphatase 6 regulatory subunit 3)
- PITPNC1 (phosphatidylinositol transfer protein cytoplasmic 1)
- SLC38A2 (solute carrier family 38 member 2)
- HERC4 (HECT and RLD domain containing E3 ubiquitin protein ligase 4)
- TRIP12 (thyroid hormone receptor interactor 12)
- NABP1 (nucleic acid binding protein 1)
- TFPI2 (tissue factor pathway inhibitor 2)
- POLR2A (RNA polymerase II subunit A)
- NHS (NHS actin remodeling regulator)
- EGFR (epidermal growth factor receptor)
- ATF6 (activating transcription factor 6)
- WNT2B (Wnt family member 2B)
- KCNMA1 (potassium calcium-activated channel subfamily M alpha 1)
- ANKS1B (ankyrin repeat and sterile alpha motif domain containing 1B)
- INTS6 (integrator complex subunit 6)
- H1-0 (H1.0 linker histone)
- ITGA2 (integrin subunit alpha 2)
- FBXO11 (F-box protein 11)
- CSGALNACT1 (chondroitin sulfate N-acetylgalactosaminyltransferase 1)
- ATP11A (ATPase phospholipid transporting 11A)
- STC1 (stanniocalcin 1)
- WWTR1 (WW domain containing transcription regulator 1)
- PHLDB2 (pleckstrin homology like domain family B member 2)
- ATG7 (autophagy related 7)
- RYR3 (ryanodine receptor 3)
- RAB7A (RAB7A, member RAS oncogene family)
- VPS13B (vacuolar protein sorting 13 homolog B)
- SVIL (supervillin)
- RBM39 (RNA binding motif protein 39)
- SMURF2 (SMAD specific E3 ubiquitin protein ligase 2)
- USP34 (ubiquitin specific peptidase 34)
- ZBTB20 (zinc finger and BTB domain containing 20)
- ELL2 (elongation factor for RNA polymerase II 2)
- CANX (calnexin)
- DENND5B (DENN domain containing 5B)
- SPIDR (scaffold protein involved in DNA repair)
- ACTR2 (actin related protein 2)
- ZFAND3 (zinc finger AN1-type containing 3)
- FUS (FUS DNA/RNA binding protein)
- ASH1L (ASH1 like histone lysine methyltransferase)
- RERE (arginine-glutamic acid dipeptide repeats)
- LARP4B (La ribonucleoprotein 4B)
- PRKDC (protein kinase, DNA-activated, catalytic subunit)
- RAD51B (RAD51 paralog B)
- EXT1 (exostosin glycosyltransferase 1)
- CDK17 (cyclin dependent kinase 17)
- MACF1 (microtubule actin crosslinking factor 1)
- ASAP1 (ArfGAP with SH3 domain, ankyrin repeat and PH domain 1)
- CACNA2D1 (calcium voltage-gated channel auxiliary subunit alpha2delta 1)
- MKLN1 (muskelin 1)
- PDIA3 (protein disulfide isomerase family A member 3)
- HDAC8 (histone deacetylase 8)
- PRELID2 (PRELI domain containing 2)
- PUM1 (pumilio RNA binding family member 1)
- LPP (LIM domain containing preferred translocation partner in lipoma)

Gene set: Ivabradine (hydrochloride)_NCI-H23
Ivabradine (hydrochloride) perturbation in NCI-H23 cell line (Tahoe Therapeutics)
